Organism: Homo sapiens
Source: Harmonizome dataset Tahoe Therapeutics Tahoe 100M Perturbation Atlas
Set type: drug perturbation
Association: gene-drug perturbation associations by differential expression of gene following drug perturbation
Measurement: gene expression by RNA-seq

Increased expression (100):
CEP250, MYH9, ZMYND8, HNRNPA2B1, THSD4, VMP1, MACF1, ANKRD36C, MDM2, NAMPT, CTNND1, IGFBP5, DSPP, HNRNPU, NCOA3, SRCIN1, CEMIP, KIAA1217, YWHAZ, PDLIM5, PLEC, NEDD4L, PTPRN2, PBX1, INPP4B,
ACSL3, MCL1, SFPQ, RAD51B, MLPH, HIF1A, IMMP2L, MYO1B, HSPA8, APP, LRRC59, TPM3, DIP2C, SET, LGALS12, EHMT1, TC2N, SPTAN1, TENM2, STAT1, MSI2, ITGB1, KAZN, GPCPD1, LARGE1,
CEMIP2, DOCK5, TRPS1, SYNE2, ELOVL5, TRIO, CTNNA1, LPP, SHANK2, KLF7, HNRNPH1, KDM6A, TMSB4X, KLC1, DDX39B, PRLR, MACROD2, USP53, FNDC3B, TOM1L1, NIBAN2, LRP1B, VPS37B, TOP6BL, KDM7A,
PPP1R15A, EEF1A1, GSE1, SLC22A23, RERE, LRBA, MYO5B, PPP1R9B, ITGA2, SRSF1, SAMD12, AHR, WWOX, AUTS2, SLC24A3, ARHGAP26, USP9X, HNRNPA1, EXOC4, MYOF, VPS13C, SRSF5, RFFL, ARGLU1, NRIP1

Decreased expression (100):
RPL19 RPL23 GAPDH FTH1 YWHAB ACTG1 HSP90AA1 TMSB10 NDRG1 FBXL20 RAB7A SCD HMGCS1 RPL35A CALM1 MT2A SLC38A1 POTEF PPDPF TMEM123 CCNI RPL12 LOC112694756 GRB7 FTL
LDHA CCND1 RPS6 RPS19 RPLP1 P4HB LOC102724023 PTMA PABPC1 PFDN4 KRT19 TAX1BP1 RPL31 TPT1 DYNLRB1 RPL8 CHCHD2 TUBA1B RPS8 RAB22A PFN1 S100A14 FASN S100A9 B2M
ITGA3 UBC LMAN1 PSMB3 RPS29 RPS3 ERO1A DSTN RPLP0 RPL28 NUCKS1 ZFP36L1 RPL27A RPS13 S100A8 HLA-C TUBB4B KDM2A HLA-B ENO1 EEF2 RPL37 MYL12B TMBIM6 GNAS
EGR1 MUC6 ATP5F1B RPL30 TAPBP S100A6 ANKRD12 PACS1 RPL34 RAB2A RACK1 CLDN4 EIF5B RPS16 NCOA6 CDK12 EIF1 RPL5 TAOK3 RPS14 RPL37A MDK MYADM P4HA1 UQCRB

Gene set: Edoxaban (tosylate monohydrate)_BT-474
Edoxaban (tosylate monohydrate) perturbation in BT-474 cell line (Tahoe Therapeutics)
